AB-17-LS35_0.01uM
Homo sapiens, Harmonizome dataset NIBR DRUG-seq U2OS MoA Box Gene Expression Profiles

Dose=0.01uM, Prostanoid TP Antagonists (Novartis)

Set type: drug perturbation
Association: gene-drug perturbation associations by differential expression of gene following drug perturbation
Measurement: gene expression by RNA-seq

Increased expression (1):
- GNAS (GNAS complex locus)
